Set: Sodium Salicylate_NCI-H1573
Species: Homo sapiens
Database: Harmonizome dataset Tahoe Therapeutics Tahoe 100M Perturbation Atlas
Description: Sodium Salicylate perturbation in NCI-H1573 cell line (Tahoe Therapeutics)
Set type: drug perturbation
Association: gene-drug perturbation associations by differential expression of gene following drug perturbation
Measurement: gene expression by RNA-seq

Increased expression (100):
EGFR, THSD4, SLTM, ASPH, PTPRM, EFNA5, PITPNC1, SHANK2, AGAP1, GRAMD1B, GPRC5A, DOCK5, KCNMA1, SAMD4A, PDLIM5, CEMIP, SEMA3C, PDE4D, IMMP2L, SMAD3, HERC4, RNF213, RAD51B, FNDC3B, PLEC,
LPP, MCL1, BCAR3, INTS6, HIVEP2, SUMF1, GRB10, AKAP13, NPAS2, DOCK1, MACF1, TANC2, LGALS12, SCEL, PHLDB2, LRBA, MYO1E, GBE1, TRAPPC9, LAMC2, MYOF, IGF1R, SMYD3, TBC1D22A, VCL,
CCSER1, ASAP1, MYH9, PM20D1, ZNF638, MAML3, ATP11A, TNFAIP8, PRKCA, VEGFC, FOXP1, ITGB1, SIPA1L1, SVIL, NHS, OSMR, NABP1, ZSWIM6, TMTC2, CMIP, RABGAP1L, EXT1, AHNAK, TRIO, PATJ,
PTK2, RIMS2, MSN, BRIP1, DSPP, UGGT2, ERRFI1, NRIP1, MCTP1, TNS3, EHBP1, TBC1D5, RALGAPA2, VPS13B, CUX1, FLNA, FLNB, EIF2AK2, LRP12, EIF4G3, HDAC4, CTBP2, ABL2, RAPGEF2, TEAD1

Decreased expression (100):
GAPDH ERO1A TMSB10 MT2A FTL TPT1 PTMA SEC61G RPS3 NDRG1 RPLP1 TXNRD1 RPL35A HSP90B1 HSPA5 NAMPT EIF1 RPS8 PABPC1 RPL37A RPL34 RBPJ S100A10 RPS24 RPS25
PRRC2C H1-0 B2M PGK1 RPLP0 LDHA RICTOR UBC FTH1 PKM LOC112694756 RPL31 RPS6 RPS23 ENO1 RPL11 CST3 TMEM165 RPL12 RPS12 WDR45B SLC38A1 RPS27A S100P RAB7A
SEMA4B WASF2 RACK1 RPS19 RPL19 RPL30 ACTG1 BTG1 PTGS2 RPL8 RPL37 TOP1 S100A9 KDM3A UVRAG MYL12A RPS29 IER3 MT1X MORF4L2 ARRDC3 CCNI AKR1C1 RPS14 RPL23
RPS27 CSTB RPL7 RNMT RPS17 TPD52 MKI67 ARL6IP1 RPS21 RPL26 SCD HILPDA UBE2D3 COXFA4L3 ARID4B KCMF1 S100A6 SPAG9 RPS16 P4HA1 PNRC1 ABLIM1 PPFIA1 RPLP2 MXI1
